Organism: Homo sapiens
Source: Harmonizome dataset LINCS L1000 CMAP CRISPR Knockout Consensus Signatures
Set type: gene perturbation
Association: gene-gene associations by differential expression of gene A following perturbation of gene B
Measurement: gene expression by L1000 assay

Increased expression (249):
PTK2 SIRT3 MAP7 CXCL14 SCD ID1 SERPINA1 SLC26A2 NPY USP7 ZDHHC6 RNASE1 MXRA7 IFITM1 TSPAN4 PLS3 ATP8A1 AKR7A2 IFITM2 CHKB CIT HMGB3 BGN TBC1D16 POLR2L
IGFBP5 TPSAB1 LANCL1 RPS5 THY1 CXCL12 CPE CADM1 PCOLCE CYFIP2 FASN COL2A1 MICAL2 COMP AP2A2 ACSL5 FAM30A PRKAR2B MRPL23 GLO1 ADD3 KIF20A LDLRAD4 HNRNPA3 NRGN
DHCR7 CDC20 IFITM3 FGFR3 DAPK1 CCNB2 NUSAP1 LRBA THBS1 FST ASPN SLC37A4 ENC1 SKP2 SH3BP4 DHCR24 ABAT FSTL1 LRRC17 BANK1 UBE2S CPA3 PDGFD TCEAL9 GUCY1A1
TAGLN ACAT2 ELN NINJ2 PPP1CC PMS1 DLK1 ECI2 TSPYL4 MRPL12 CDC42EP3 AGT SERPINI1 MMP9 LAMP5 LTA4H PTTG1 FRZB PRKCB CRIP1 PGGHG RUFY3 MSMO1 ST6GAL1 EPHX1
AEBP1 TCF4 DHFR SLC15A2 CNN3 TIMP3 SPATS2L STK39 TYMS CBR4 NFATC3 GNG10 CDH11 PSIP1 ALDH6A1 PIK3C2A RBBP8 MFF DPYSL3 GNAS NCKAP1 DCXR IMPDH2 ANGEL2 C11orf71
AHCY CHN2 PRDX4 ANP32E CPVL SLCO4A1 SNRNP25 SPARC TECR CDH1 NME4 PTPRD MXRA8 DEAF1 MAST3 FABP1 TUBA1A AMD1 EXPH5 DPYSL2 METTL8 ADK HMGB2 MCM6 PGAM1
DBF4 CBX5 OLFML2B TMEM131L NMU ENPP1 NPY1R MGAT2 TOX AP3S1 ADGRF5 ABCC4 RCN2 RGS5 CACNA1A SLC2A4RG ADH5 PCSK6 ZBTB20 PPP2R5C COL5A2 TIMM9 R3HDM1 PRKCZ FXYD2
TMT1A MMP13 CYP51A1 FBXW2 ADARB1 MMP11 TRAF5 SCRG1 ACSM3 NNMT MSRA CLEC7A PPT1 BLTP1 S100PBP PAIP2B PFKL ADCY1 FTO KDELR3 ESD ECM1 ATP8B1 LRRC15 UBE2M
POLE2 GNAO1 TEX2 IL17RB DDC GAA CTSK HMGCS1 FAM8A1 DUS1L NUDCD3 CP LGALS2 ITGAX MYBL1 APIP SPINK2 NCOA1 PRKDC ZBED5 ZMYM4 KCNS3 TOB1 FXYD6 DACT1
GALNT1 PTGIS DACH1 SERBP1 SOX9 ARHGEF9 TMSB15A AKR7A3 ACAT1 CDKN2C SC5D SIDT2 ESRP2 APOA2 ADISSP COL10A1 GSTA4 ACTA2 SYNE1 GPX1 RAPSN RIC8A MARCKSL1 LRP2

Decreased expression (249):
GLOD4, MAGEA3, CXCL5, IFI27, CXCL8, KRT7, ANXA1, S100P, MT1X, KYNU, IL1B, CSTA, CARMIL1, AKR1C2, CYP4B1, MX1, AKAP12, MT1G, NRCAM, RND3, S100A8, TACSTD2, MGLL, MT1HL1, MT1H,
IFI16, KLF6, MT1F, ABCG2, TGFBR2, ATF3, IFIT1, NEFH, EDN3, CDKN1A, CFD, CCL20, DUSP5, S100A11, CAV2, KRT15, TP63, HSPA6, ELF1, MAGEA12, COL15A1, PSCA, AKR1B10, FHL2, MT1E,
FOSL2, DEFB1, AKR1C1, BHLHE41, BCAT1, TENT5A, TKTL1, TRIM16, DMD, ARL14, TNFAIP3, PMAIP1, S100A9, TIMP4, AQP3, UCP2, UBA6, DHRS2, MME, LAMB3, SPTBN1, CCR2, RAB11FIP1, THSD7A, TFPI,
SERPINB2, KRT13, PTHLH, CTSS, HLA-F, IFIT3, TNFAIP2, MAGEA4, MT1M, DZIP1, CNR1, IFI44, IKBKE, LGALS13, GPNMB, EGR1, MT2A, SLPI, MAP1LC3B, CXADR, CMAHP, FABP4, TMEM45A, PTGER4, ELANE,
OXTR, CD40, RBMS1, NELL2, HGF, RAB8B, LINC00623, PPP1R15A, KRT23, MFSD1, FCGBP, PIR, TNFSF10, SLC12A2, IGF2BP3, L1CAM, CRYAB, NT5E, TAP1, FLRT3, POPDC3, KPNA4, SRGN, AOX1, SAMHD1,
TNIP1, IER5, STAT1, STC1, ME1, ADAM10, RELB, SYNGR3, PARD3, YAF2, LHFPL2, KLF4, RRAD, SERPINB8, FHOD3, CALML5, HSPA1A, COLGALT2, PTGES, LRP4, CYBB, TAGLN2, SRPX, NAV3, SCGB2A1,
MAL, TANK, INA, NFKBIA, HACD3, SCGB2A2, ISG20, ATP2B1, SS18, MEIS2, GNA13, TMEM100, IFI44L, MCL1, APOD, TGFBR3, HOXB7, CXCL6, MAOA, DCBLD2, IRF9, EPHA2, ITGA3, TFPI2, GPX2,
ISG15, SCGB1D2, SLC7A11, FXYD5, MX2, ALDH3B2, ADGRL2, APOL1, AFF4, SLIT2, ACTG2, CCDC68, BAG3, BCHE, KRT81, OSMR, PSAP, DDX11, IRS2, SOCS6, ALCAM, CTSC, FGF2, MAGEA1, EIF5,
AGPS, TAX1BP1, CITED2, GABRE, LY6D, F2RL1, ELOVL4, TDRD7, MRPS28, PDK4, HBB, AZGP1, ATG5, BID, HLA-B, COQ10B, ARHGAP32, ADAT1, MRM3, HMOX1, PAPPA, PFKP, TRIM38, CLDN7, TPD52L1,
PTBP2, ALOX5AP, OPTN, DUSP4, RAB7A, TBC1D9, ENTPD1, GPRC5A, DES, PGGT1B, FOXE1, NIBAN1, SNAPC1, TM4SF4, PPARG, MAGEA11, PSMB8, ARHGAP12, KCTD12, CDCP1, DDIT3, SKIL, HERC6, ITGB3

Gene list: WDR6
WD repeat domain 6. This gene encodes a member of the WD repeat protein family. WD repeats are minimally conserved regions of approximately 40 amino acids typically bracketed by gly-his and trp-asp (GH-WD), which may facilitate formation of heterotrimeric or multiprotein complexes. The encoded protein interacts with serine/threonine kinase 11, and is implicated in cell growth arrest. [provided by RefSeq, Aug 2008] (NCBI Entrez Gene Database, 11180)
Link: https://ncbi.nlm.nih.gov/gene/11180
